Organism: Homo sapiens
Source: Enrichr library LINCS L1000 Chem Pert Consensus Sigs
Set type: genes differentially expressed after treatment with a drug or compound
Resource: https://maayanlab.cloud/sigcom-lincs/#/Download

Up-regulated or higher (247):
LYPLA1, VCAM1, SPOCK1, DEGS1, ADH5, MRPS2, TRIB1, ZYX, AMACR, ID3, CCN1, SIK1, SDC1, FOS, RAB32, CDH6, LPL, SRF, SPHK1, URM1, TCIM, CADM1, LXN, TIPIN, NR2F6,
INAVA, SLIRP, CRIP2, ITGAE, PHLDA1, TSPAN6, PAK1IP1, KRT7, SGK1, PNO1, EGR3, SRPX2, NOP16, EXOSC4, CETN3, MRPS12, IFITM1, ITGB4, COL10A1, HLA-DRA, MRPL42, SPRY4, ARHGEF10, MRPL57, NFKBIE,
MYC, HPRT1, MARCKS, PGGHG, COQ2, SLC35F2, TNFAIP2, SPON1, LIF, PMEPA1, SST, TAGLN2, PDZD2, FSTL3, GTF3A, HES1, AHNAK2, ALDH1B1, IL32, SEMA3B, GPRC5A, C1QBP, SERPINE1, ALDH1A3, ICAM1,
RBM3, CYP1A1, NNMT, R3HDM4, CAVIN1, ERG, PFDN4, ATF1, TACSTD2, CDK4, AMIGO2, SLC34A2, CKLF, PI3, PDLIM7, RDX, RELB, TIMM9, VTI1B, IGF1R, GSDMD, LGALS3BP, MTERF3, APOLD1, BCL2L1,
COL4A2, LGALS1, PDE4D, SLC25A32, NXT1, SAMD4A, PLK2, IFNGR2, RPL26L1, HOPX, PON2, PDLIM4, LSP1, AGRN, LAMC2, MFAP2, C1QTNF3, SFN, MCL1, EML3, SH3TC1, TIMM13, GOLT1B, G0S2, CCDC86,
PPA1, SCG2, ATG3, PRR7, THBS1, IL1B, TAX1BP3, CD200, PLN, KRT8, ALOX15B, SEH1L, CTTN, CLDN3, IFI27, CAVIN3, TM4SF1, ACOT9, PLXNC1, UBL4A, RRS1, CXCL8, NBN, DKK1, GADD45A,
PHLDA2, PLAU, NAMPT, MICAL2, SNRPE, EFNA1, DKK4, TRIM14, EDN1, SLC25A37, CDK17, FABP5, F3, JUNB, ANXA5, SNCA, CARD10, RPIA, NEDD9, NHP2, TNFAIP3, SLC31A2, ZFP36L1, ELOVL6, TNFRSF12A,
SNRPB, SERPINA1, JPT1, EEF1E1, LAMP5, WDR43, DDA1, ELOC, FHL2, KRT23, PAEP, EGR1, TNPO2, HOXA10, KLF10, TIMM8B, CAMKK2, PDLIM1, ASPN, RABEPK, ANXA3, PRDX2, ERH, PTRH2, MRPL15,
TP53, GSDME, NOP14, MMD, ALG5, KRT17, RBP4, EIF5A, S100A10, HNRNPAB, WWTR1, DLC1, CCN2, DUSP6, TGFBI, CCL2, PPIF, DMAC2L, TNFAIP6, MSLN, TRIP10, PACSIN3, F2RL1, ELK3, PRMT1,
TGM2, EIF2S3, PDGFA, TPM4, COL8A1, QTRT1, MUC16, EGR2, ENTPD1, LYPD1, TFDP1, IER3, CD58, FAM216A, BCAM, WWC1, NFKBIA, DCTPP1, ATMIN, GUCY1A1, TGFB1I1, S100A2

Down-regulated or lower (240):
A2M, ACAP2, ACO1, ACO2, ADD3, AFF1, AGR2, AKAP9, ALCAM, ALDH1A1, ALDH2, ALDH9A1, ALOX5, AMMECR1, ANKMY2, ANO1, APP, AQP1, ARHGAP25, ARHGEF2, ARHGEF7, ARID1A, ARMCX2, ARNT2, ASNS,
ATP2B4, AZGP1, AZU1, BAG3, BEX1, BRD4, BTAF1, C1QB, CA2, CABIN1, CALCOCO2, CBS, CCR2, CDH1, CEACAM1, CEACAM6, CFD, CHAC1, CLCN3, COL1A2, COL6A1, COL6A3, COLGALT2, CPT1A, CRELD2,
CRKL, CTH, CTR9, CXCL12, CYFIP2, CYTH1, DDIT3, DDIT4, DDR2, DIP2C, DNAJB1, DNAJB4, DNAJB9, DNMT1, DYNC1H1, EFHD1, EIF4G1, ELANE, ERCC5, ERLIN2, ESYT1, FAM117A, FAM13A, FCGBP, FOXO3,
G6PD, GABARAPL1, GAL, GALNT12, GALNT7, GCLC, GGA2, GJA1, GLG1, GLOD4, GNA11, GOLGB1, GOLM1, GOT1, GRIA2, GSDMB, GSE1, GTF2E2, HBP1, HERPUD1, HLA-DQA1, HMGCR, HSPA13, HTATSF1, HYOU1,
IDH1, IGF2R, IGFBP2, IGFBP5, INSIG1, INSR, ITM2A, ITM2C, JAK1, JARID2, JCHAIN, KDM7A, KIF2C, KIF4A, KLHDC10, KPNA6, KRT15, LASP1, LBH, LCK, LGMN, LGR5, LPAR2, LRRC8B, LTF,
MAGED1, MAN1C1, MAN2A1, MAP1A, MAPK1, MED24, MKRN1, MMP1, MPO, MS4A3, NASP, NAV2, NBPF10, NCAM1, NCAPD2, NFASC, NFE2L2, NID2, NMRK1, NMU, NPTX2, NRXN3, NT5E, NTRK2, NTS,
NUPR1, OGA, OLFM1, P3H2, P4HA1, P4HA2, PACSIN2, PCK2, PDGFRA, PDIA4, PHGDH, PHKA1, PI4KA, PIR, PLCXD1, POLB, POLR2A, POU2AF1, PPFIA1, PPME1, PPP1R3C, PRAME, PRODH, PRPF8, PSAT1,
PSMD3, PTN, PUM1, RAP1GAP, RERE, RNASE6, RNMT, RPS6KA2, RTN3, RUBCN, S100A7, S100A8, SACM1L, SARAF, SATB1, SCGB1D2, SCGB2A2, SCN3A, SEC16A, SEC62, SERP1, SERPING1, SETX, SF3B2, SLC1A1,
SLC1A4, SLC38A2, SLC7A5, SNX13, SNX2, SPAG5, SPARCL1, SPECC1L, STAP1, SYBU, TENT5A, TERF2, TERF2IP, TFF1, TFF3, TIMP4, TMBIM6, TMEM97, TMT1A, TPP1, TPST2, TRIB3, TSC22D3, TSPAN7, TTC3,
UBR4, UCHL1, UCP2, UNC13B, USP47, USP9X, VCP, WIPF2, XBP1, XYLT1, YPEL5, ZBTB5, ZC3HAV1, ZDHHC11, ZSCAN18

Gene set: Furazolidone
